Set: Primaquine-45 mg/kg in CMC-Rat-Liver-3d
Species: Rattus norvegicus
Database: Enrichr library DrugMatrix
Set type: genes differentially expressed in rat or human cells and tissues after a compound
Resource: https://ntp.niehs.nih.gov/drugmatrix/

Up-regulated or higher (316):
A2m, Abcb11, Abcc6, Abhd2, Abtb1, Acaa1b, Acadvl, Acbd6, Aif1, Akr1a1, Akt1, Alad, Amfr, Anapc11, Anapc5, Ang, Anp32a, Ap2m1, Apoa1, Apoa2, Apoa5, Apoe, Arhgap8, Arhgef12, Arl2bp,
Asgr1, Aspg, Atp5f1a, Atp5f1c, Atp5f1d, Atp5mf, Atp6v0b, Bnip3l, Bri3, C13h1orf115, C1qa, C1qb, C1qc, C1s, C2, C3, C4bpb, C5h1orf50, C9, Carhsp1, Cavin3, Ccl6, Ccs, Cd74, Cdh1,
CES5, Cfl1, Churc1, Cic, Cldn3, Clec4f, Clic2, Clta, Clu, Cnpy3, Col18a1, Cope, Cops4, Cops6, Copz1, Cox7b, Cp, Cpn1, Cpt1a, Cr1l, Ctsl, Cuta, Cxcl1, Cxcl9, Cxxc5,
Cyp1a2, Cyp51, Dcxr, Decr1, Depp1, Diaph1, Dnajc3, Dnpep, Dpagt1, Dynll2, Echdc2, Eci3, Eef1b2, Eef2, Lbp, Ei24, Eif3g, Emc3, Enc1, Etf1, Etfb, Exosc4, F10, F5, Fabp1,
Fabp7, Fads1, Fads2, Fbxw5, Fcgrt, Fcna, Fetub, Fgb, Fkbp11, Flna, Fth1, Furin, Galnt2, Gars1, Gcgr, Gdf15, Glod5, Glul, Gmppa, Gne, Gpnmb, Grhpr, Grn, Gsap, Gsta2,
Gstp1, Gstt3, Herpud1, Hexa, Hmgn1, Hnrnpm, Hp, Hsd17b2, HSD3B, Hsd3b7, Hspa5, Igfbp2, Ip6k1, Irak1, Isyna1, Itih3, Itih4, Jade1, Jak3, Kars1, Kdelr1, Klf9, Klkb1, Lamp1, Lamtor2,
Laptm4b, Lcn2, Lgals3, LOC679725, Lrg1, Luc7l2, Man2a1, Manf, Mgat4b, Mpnd, Mpst, Mrpl16, Mrpl27, Mrpl30, Mrpl43, Mrps12, Mrps16, Mrps35, Mst1, Mtarc2, Mxd4, Myh9, Ncoa1, Ndufa3, Ndufa5,
Ndufs7, Net1, Nherf1, Ninj1, Nit1, Nlgn2, Nme2, Nomo1, Nop53, Nqo1, Nrbp2, Nupr1, Oaf, Orm1, Os9, Osgin1, Oxa1l, Pabir1, Pacc1, Papss2, Park7, Pbld1, Pccb, Pcolce, Pdia5,
Pemt, Pigr, Plac8, Plbd2, Plekhb1, Plpp3, Pnpla2, Ppcs, Ppdpf, Prelid1, Proc, Prph, Prxl2b, Psma4, Psma6, Psmb10, Psmb4, Psmb7, Psmc1, Psmc4, Psmd2, Psmd4, Psme1, Psme2, Ptpn21,
Pts, Pxmp2, Pyroxd2, Rab17, Rack1, Rarres2, Rbbp7, Rbp1, Rcl1, RGD1561181, RGD1564906, Rnase4, Rnaset2, Rnd2, Rnf10, Rpl10, Rpl10a, Rpl12, Rpl23, Rpl29, Rpl32, Rpl39, Rps10, Rps11, Rps15,
Rps19, Rps20, Rps3a, Rps5, Rps6, Rps8, Rpsa, Sdc2, Sdf2l1, Sdhb, Sec11c, Sema3a, Serpina10, Serpina11, Serpina3n, Serpina7, Serping1, Sert1, Sf3b2, Slc22a1, Slc22a18, Slc22a7, Slc25a10, Slc37a4, Slc38a3,
Slc4a4, Slco2b1, Smpd1, Sod1, Son, Sorbs1, Srrm2, Stap2, Stard10, Stat3, Stt3b, Stx5, Tacr1, Tcp1, Timm13, Tln1, Tmed9, Tmem134, Tmem150a, Tmem176a, Tmem214, Tmem256, Tpt1, Trappc1, Tsen34,
Txn1, Tyrobp, Ube2b, Ubxn6, Uqcrh, Urah, Urod, Use1, Vdac2, Vtn, Wbp1l, Wbp2, Wdr83os, Wfdc2, Xylb, Zeb1

Down-regulated or lower (284):
Pon1, Tmt1a, Rdh11, Ppp1r3c, Gls2, Ndufv2, Hrg, Ttn, Ndufb11, Amacr, Cyp2a2, Mgst1, Aadac, Pklr, Prodh2, Mtarc1, Cpb2, Sar1b, Nedd4, Upb1, Sccpdh, Prdx1, Hsd17b12, Eif5, Hacd2,
Iah1, Akr1d1, Gclm, Cmbl, Mbl1, Zfp36l1, Phlda3, Ldhal1, Slco1a1, Rdh7, Adh1c, Cpeb4, Isca2, Cept1, Acy1, Echdc1, Ephx1, Nptxr, Dstn, Selenop, Dpyd, Ubqln1, Pdcd6ip, Auh, Fmo1,
Hsd17b6, Uso1, Ppif, Acox2, Cycs, Hsd17b10, Mif, Ehhadh, Csad, Sqor, Ces1c, Slc2a2, Sc5d, Tmem14c, Cmpk1, Crot, Ebp, Avpr1a, Pgam1, Cyp3a18, Mrpl18, Tat, Txndc12, Mrps7, Azgp1,
Fasn, Cth, Mtch2, Hebp1, G0s2, Gnpnat1, Nipsnap1, Msmo1, Slc27a2, Aldh3a2, Lcat, C18h18orf32, Gfm1, Tsc22d1, Rab38, Uox, Shmt2, Map2k5, Maob, Tmem205, Dgat2, Cyp3a23-3a1, Chka, Bmal1, Inhbe,
Serpina3m, Hadh, Pecr, Icam1, Msrb1, Hspb8, Adhfe1, Cyp2c22, Slc25a30, Bola3, Serpina3c, Prodh1, Cfi, Apoc1, Cpq, Otc, Ttc13, Srsf11, Clp1, Itm2c, Rida, Tst, Timm23, Zfhx4, Slc25a25,
Plg, Tmed2, Igfbp3, Gckr, RGD1565157, Nt5e, Ccdc126, Crem, Marchf6, Srsf5, Nnt, Prdx4, Cd1d1, Gnmt, Rnf8, Uqcrc2, Acsl1, Tsku, Acadl, Cbr4, Pnrc1, Sparc, Hadhb, Slc10a1, Tspan12,
Pdia4, Spp2, Gbe1, Gdi2, Mal2, Acly, Nedd8, Gldc, Mdh2, Pgk1, Ldha, Acaa2, C4bpa, Slc19a2, Me1, Aadat, Canx, Cyp2c11, Nrep, Hao2, Cisd1, Mpc1, Sult2a1, Cyp2e1, LOC685548,
Sult1e1, G6pc1, Creg1, Adss2, Fbxo9, Spcs3, Cd14, Acsl4, Pnpt1, Helz2, Dynlt3, Ugt2b15, Ctsc, Dio1, Rbis, Serpind1, Tm9sf2, Gk, Nsdhl, Ppa1, Hspe1, Stac3, Cyp2c6, Macroh2a1, Calm2,
Tm4sf4, Scp2, Dhtkd1, Sigmar1, Baat, Gjb1, Pgrmc1, Tfrc, Lamp2, Bkgd, Hprt1, Slc16a1, Psma5, Gc, Gck, LOC120101643, Asgr2, Pon2, Pnp, Nudt7, Ppp4r3a, Ran, Kynu, Alb, Hikeshi,
Acadm, Pmvk, Ibsp, Rpl6, Timm8a1, Sdhd, Mrpl15, Insig2, Enpep, Slc34a2, Lipc, Ca3, Cdo1, Hmga2, Gclc, Akr1c14, Tmed7, Phb2, Gamt, Khk, Clpx, Cox5a, Nfe2l2, Sub1, Cops9,
Gusb, Ccdc47, Ftcd, Slc38a2, Sult1a1, Vkorc1, Rcbtb2, Atp5pb, Chordc1, Ahcy, Hspa8, Dmgdh, Cyb5a, Pah, Comt, Tram1, Selenof, Agxt2, Mcee, Mcrip2, Pck1, Smim14, Ctsh, Nudt4, Nit2,
Cxcl12, Gstm1, Gsta3, Csrp1, Lactb2, Adi1, Atp5mc2, Cyp4f6, Tmpo
